# CPC009 VCAP 6H-BRD-K79222491-10.0

Organism: Homo sapiens
Source: Enrichr library LINCS L1000 Chem Pert
Set type: genes differentially expressed after treatment with a drug or compound
Resource: https://clue.io/

Up-regulated or higher (143):
- BCAR3 (BCAR3 adaptor protein, NSP family member)
- ATXN2L (ataxin 2 like)
- IFI44L (interferon induced protein 44 like)
- CDC14B (cell division cycle 14B)
- AOX1 (aldehyde oxidase 1)
- TGFB3 (transforming growth factor beta 3)
- AICDA (activation induced cytidine deaminase)
- ARHGAP11A (Rho GTPase activating protein 11A)
- APOD (apolipoprotein D)
- APOOL (apolipoprotein O like)
- GLRX (glutaredoxin)
- CACNA1I (calcium voltage-gated channel subunit alpha1 I)
- ELAVL4 (ELAV like RNA binding protein 4)
- CDC14A (cell division cycle 14A)
- HSPH1 (heat shock protein family H (Hsp110) member 1)
- CCL18 (C-C motif chemokine ligand 18)
- CIZ1 (CDKN1A interacting zinc finger protein 1)
- ID3 (inhibitor of DNA binding 3)
- ELF4 (E74 like ETS transcription factor 4)
- BCL7A (BAF chromatin remodeling complex subunit BCL7A)
- MRPL24 (mitochondrial ribosomal protein L24)
- CCND2 (cyclin D2)
- NUMB (NUMB endocytic adaptor protein)
- CACNG5 (calcium voltage-gated channel auxiliary subunit gamma 5)
- SPAG7 (sperm associated antigen 7)
- BCL6 (BCL6 transcription repressor)
- IGHM (immunoglobulin heavy constant mu)
- NABP1 (nucleic acid binding protein 1)
- APOE (apolipoprotein E)
- ZNF862 (zinc finger protein 862)
- ZNF148 (zinc finger protein 148)
- IPO7 (importin 7)
- EFCAB11 (EF-hand calcium binding domain 11)
- NR3C1 (nuclear receptor subfamily 3 group C member 1)
- FZD2 (frizzled class receptor 2)
- SPP1 (secreted phosphoprotein 1)
- OLFML2B (olfactomedin like 2B)
- ARHGAP15 (Rho GTPase activating protein 15)
- AFF1 (ALF transcription elongation factor 1)
- IL1R1 (interleukin 1 receptor type 1)
- AGER (advanced glycosylation end-product specific receptor)
- C2orf72 (chromosome 2 open reading frame 72)
- ETS2 (ETS proto-oncogene 2, transcription factor)
- UTP14A (UTP14A small subunit processome component)
- EID1 (EP300 interacting inhibitor of differentiation 1)
- GSTM1 (glutathione S-transferase mu 1)
- ANKRA2 (ankyrin repeat family A member 2)
- ATP5PF (ATP synthase peripheral stalk subunit F6)
- CCR9 (C-C motif chemokine receptor 9)
- ARHGDIA (Rho GDP dissociation inhibitor alpha)
- BCL2L10 (BCL2 like 10)
- OR10J1 (olfactory receptor family 10 subfamily J member 1)
- NR3C2 (nuclear receptor subfamily 3 group C member 2)
- TWF2 (twinfilin actin binding protein 2)
- AKR1C1 (aldo-keto reductase family 1 member C1)
- BTK (Bruton tyrosine kinase)
- CELSR3 (cadherin EGF LAG seven-pass G-type receptor 3)
- ADAMTS7 (ADAM metallopeptidase with thrombospondin type 1 motif 7)
- GTF2E1 (general transcription factor IIE subunit 1)
- FBXW10B (F-box and WD repeat domain containing 10B)
- XBP1 (X-box binding protein 1)
- APIP (APAF1 interacting protein)
- DNAH6 (dynein axonemal heavy chain 6)
- CCDC59 (coiled-coil domain containing 59)
- APOBEC3B (apolipoprotein B mRNA editing enzyme catalytic subunit 3B)
- CAPN10 (calpain 10)
- EIF1AX (eukaryotic translation initiation factor 1A X-linked)
- TEDC2 (tubulin epsilon and delta complex 2)
- ASGR2 (asialoglycoprotein receptor 2)
- CNOT8 (CCR4-NOT transcription complex subunit 8)
- FN1 (fibronectin 1)
- CPSF7 (cleavage and polyadenylation specific factor 7)
- HDAC6 (histone deacetylase 6)
- IGF2R (insulin like growth factor 2 receptor)
- PTGDR (prostaglandin D2 receptor)
- ACKR4 (atypical chemokine receptor 4)
- APOC4 (apolipoprotein C4)
- AK2 (adenylate kinase 2)
- CACTIN (cactin, spliceosome C complex subunit)
- TFPI (tissue factor pathway inhibitor)
- CHERP (calcium homeostasis endoplasmic reticulum protein)
- CFAP410 (cilia and flagella associated protein 410)
- AP2B1 (adaptor related protein complex 2 subunit beta 1)
- EIF4G2 (eukaryotic translation initiation factor 4 gamma 2)
- GTF3C1 (general transcription factor IIIC subunit 1)
- LHFPL6 (LHFPL tetraspan subfamily member 6)
- BRCA2 (BRCA2 DNA repair associated)
- CEACAM6 (CEA cell adhesion molecule 6)
- DPT (dermatopontin)
- SUV39H1 (SUV39H1 histone lysine methyltransferase)
- CAV2 (caveolin 2)
- LRP3 (LDL receptor related protein 3)
- CDK10 (cyclin dependent kinase 10)
- APOBEC3A (apolipoprotein B mRNA editing enzyme catalytic subunit 3A)
- PRCP (prolylcarboxypeptidase)
- EFR3B (EFR3 homolog B)
- HNRNPF (heterogeneous nuclear ribonucleoprotein F)
- AKIRIN2-AS1
- SIRT3 (sirtuin 3)
- NPAS1 (neuronal PAS domain protein 1)
- ZNHIT2 (zinc finger HIT-type containing 2)
- C11orf71 (chromosome 11 open reading frame 71)
- CLTA (clathrin light chain A)
- DNAJC9 (DnaJ heat shock protein family (Hsp40) member C9)
- ZSWIM8 (zinc finger SWIM-type containing 8)
- IGFALS (insulin like growth factor binding protein acid labile subunit)
- ID4 (inhibitor of DNA binding 4)
- PPP2R5D (protein phosphatase 2 regulatory subunit B'delta)
- GCFC2 (GC-rich sequence DNA-binding factor 2)
- DPM2 (dolichyl-phosphate mannosyltransferase subunit 2, regulatory)
- DGUOK (deoxyguanosine kinase)
- ECEL1 (endothelin converting enzyme like 1)
- FGA (fibrinogen alpha chain)
- PMM2 (phosphomannomutase 2)
- C11orf58 (chromosome 11 open reading frame 58)
- NHLRC2 (NHL repeat containing 2)
- ARHGAP33 (Rho GTPase activating protein 33)
- HLA-DRA (major histocompatibility complex, class II, DR alpha)
- CD93 (CD93 molecule)
- ZNF783 (zinc finger protein 783)
- C2orf68 (chromosome 2 open reading frame 68)
- ANGPT2 (angiopoietin 2)
- ITGB4 (integrin subunit beta 4)
- CPNE6 (copine 6)
- NEU2 (neuraminidase 2)
- TMEM164 (transmembrane protein 164)
- ALG12 (ALG12 alpha-1,6-mannosyltransferase)
- CLCN4 (Cl-/H+ antiporter 4)
- BCLAF1 (BCL2 associated transcription factor 1)
- ATP1B2 (ATPase Na+/K+ transporting subunit beta 2)
- ARHGAP26 (Rho GTPase activating protein 26)
- PYY (peptide YY)
- AAGAB (alpha and gamma adaptin binding protein)
- DOK4 (docking protein 4)
- PKIG (cAMP-dependent protein kinase inhibitor gamma)
- ADH5 (alcohol dehydrogenase 5 (class III), chi polypeptide)
- EGFR (epidermal growth factor receptor)
- ASH1L (ASH1 like histone lysine methyltransferase)
- CA4 (carbonic anhydrase 4)
- C14orf93 (chromosome 14 open reading frame 93)
- DNASE1L2 (deoxyribonuclease 1 like 2)
- CNPY2 (canopy FGF signaling regulator 2)
- PHC1 (polyhomeotic homolog 1)

Down-regulated or lower (68):
AHNAK, ALOX5, AQP1, ASMT, ATP2C1, B3GALT1, BCL6, BNIP3, BRD4, CAPNS1, CASP3, CDC25B, CDC6, CEP83, CHRNA5, COX11, CROCC, CUL9, DCAF13, DFFA, DHRS9, DTNA, EDA2R, EED, EIF4EBP1,
FAM162A, FBXO9, FEZ2, FFAR3, GARNL3, GDPD5, GPX7, GRAP, GUCY1A2, HAVCR1, HOXD10, HTR3A, IGHM, IL13RA1, JADE2, KLF9, LHX1, MAP4K4, METRN, MVB12B, NIT1, NPEPL1, NUP93, PAK6, PCMT1,
PLXNA1, POU3F2, PPIG, PPP1R13B, PPP2R5D, RB1, REEP4, RFX5, SCP2, SFN, SGCB, SKIC2, SLC25A14, SOX11, TIMP2, TMCO1, WASHC5, ZBTB35
